Organism: Homo sapiens
Source: Harmonizome dataset CMAP Signatures of Differentially Expressed Genes for Small Molecules
Set type: small molecule perturbation
Association: gene-small molecule associations by differential expression of gene following small molecule perturbation
Measurement: gene expression by microarray

Increased expression (98):
- AKAP8L (A-kinase anchoring protein 8 like)
- GNG3 (G protein subunit gamma 3)
- HCRTR2 (hypocretin receptor 2)
- UNC119 (unc-119 lipid binding chaperone)
- ZNF407 (zinc finger protein 407)
- CNOT4 (CCR4-NOT transcription complex subunit 4)
- CX3CL1 (C-X3-C motif chemokine ligand 1)
- SDHD (succinate dehydrogenase complex subunit D)
- BMP7 (bone morphogenetic protein 7)
- NRG2 (neuregulin 2)
- GABRR2 (gamma-aminobutyric acid type A receptor subunit rho2)
- ST6GALNAC2 (ST6 N-acetylgalactosaminide alpha-2,6-sialyltransferase 2)
- TSPAN6 (tetraspanin 6)
- CCDC181 (coiled-coil domain containing 181)
- RTL8A (retrotransposon Gag like 8A)
- THBS1 (thrombospondin 1)
- CNGB3 (cyclic nucleotide gated channel subunit beta 3)
- MUC1 (mucin 1, cell surface associated)
- SPON1 (spondin 1)
- MIER2 (MIER family member 2)
- AHNAK (AHNAK nucleoprotein)
- ACTN2 (actinin alpha 2)
- PATJ (PATJ crumbs cell polarity complex component)
- RAMP1 (receptor activity modifying protein 1)
- CPN2 (carboxypeptidase N subunit 2)
- PDE4DIP (phosphodiesterase 4D interacting protein)
- CFAP74 (cilia and flagella associated protein 74)
- TCL6 (T cell leukemia/lymphoma 6)
- BAZ2B (bromodomain adjacent to zinc finger domain 2B)
- COX6A2 (cytochrome c oxidase subunit 6A2)
- H3C11 (H3 clustered histone 11)
- AP5S1 (adaptor related protein complex 5 subunit sigma 1)
- SNX24 (sorting nexin 24)
- CFAP69 (cilia and flagella associated protein 69)
- SORBS3 (sorbin and SH3 domain containing 3)
- SLC4A8 (solute carrier family 4 member 8)
- OLFML2A (olfactomedin like 2A)
- ULBP1 (UL16 binding protein 1)
- COBLL1 (cordon-bleu WH2 repeat protein like 1)
- HSPA2 (heat shock protein family A (Hsp70) member 2)
- LENEP (lens epithelial protein)
- LOC100131532 (uncharacterized LOC100131532)
- SNAI1 (snail family transcriptional repressor 1)
- GRM7 (glutamate metabotropic receptor 7)
- MID1 (midline 1)
- TANC2 (tetratricopeptide repeat, ankyrin repeat and coiled-coil containing 2)
- IGSF1 (immunoglobulin superfamily member 1)
- LILRA6 (leukocyte immunoglobulin like receptor A6)
- TBC1D22B (TBC1 domain family member 22B)
- RIN1 (Ras and Rab interactor 1)
- TRD (T cell receptor delta locus)
- GPM6A (glycoprotein M6A)
- COL4A3 (collagen type IV alpha 3 chain)
- VCX2 (variable charge X-linked 2)
- TCHH (trichohyalin)
- MAU2 (MAU2 sister chromatid cohesion factor)
- SLCO2A1 (solute carrier organic anion transporter family member 2A1)
- RYR2 (ryanodine receptor 2)
- TBC1D1 (TBC1 domain family member 1)
- C2orf72 (chromosome 2 open reading frame 72)
- TNFRSF11A (TNF receptor superfamily member 11a)
- ZNF639 (zinc finger protein 639)
- KLK7 (kallikrein related peptidase 7)
- GPR153 (G protein-coupled receptor 153)
- TEF (TEF transcription factor, PAR bZIP family member)
- SH2D2A (SH2 domain containing 2A)
- RAB6B (RAB6B, member RAS oncogene family)
- HDGFL3 (HDGF like 3)
- E2F5 (E2F transcription factor 5)
- DRD2 (dopamine receptor D2)
- PREX2 (phosphatidylinositol-3,4,5-trisphosphate dependent Rac exchange factor 2)
- MYO6 (myosin VI)
- MIR9-1HG (MIR9-1 host gene)
- KLF3 (KLF transcription factor 3)
- MAP4 (microtubule associated protein 4)
- GJA8 (gap junction protein alpha 8)
- FBXW10B (F-box and WD repeat domain containing 10B)
- CADM4 (cell adhesion molecule 4)
- SDS (serine dehydratase)
- SLC39A9 (solute carrier family 39 member 9)
- SERPINB13 (serpin family B member 13)
- DSTYK (dual serine/threonine and tyrosine protein kinase)
- OAS3 (2'-5'-oligoadenylate synthetase 3)
- CTSF (cathepsin F)
- PRKCE (protein kinase C epsilon)
- COL5A2 (collagen type V alpha 2 chain)
- ATP2A3 (ATPase sarcoplasmic/endoplasmic reticulum Ca2+ transporting 3)
- PTPN11 (protein tyrosine phosphatase non-receptor type 11)
- PPARD (peroxisome proliferator activated receptor delta)
- MAGEC1 (MAGE family member C1)
- FN1 (fibronectin 1)
- SEZ6L (seizure related 6 homolog like)
- GDNF (glial cell derived neurotrophic factor)
- CAPN9 (calpain 9)
- IFNA4 (interferon alpha 4)
- HLCS (holocarboxylase synthetase)
- PRDM9 (PR/SET domain 9)
- TNNT3 (troponin T3, fast skeletal type)

Decreased expression (99):
- ADGRE1 (adhesion G protein-coupled receptor E1)
- UBE2O (ubiquitin conjugating enzyme E2 O)
- DNAAF2 (dynein axonemal assembly factor 2)
- TIMM50 (translocase of inner mitochondrial membrane 50)
- IFIT2 (interferon induced protein with tetratricopeptide repeats 2)
- ZNF493 (zinc finger protein 493)
- FOXO4 (forkhead box O4)
- NT5DC3 (5'-nucleotidase domain containing 3)
- TESK1 (testis associated actin remodelling kinase 1)
- CAPN15 (calpain 15)
- LOC100286895 (cell division cycle 27 homolog pseudogene)
- RNF122 (ring finger protein 122)
- APOBEC3C (apolipoprotein B mRNA editing enzyme catalytic subunit 3C)
- DRAM1 (DNA damage regulated autophagy modulator 1)
- KLRG1 (killer cell lectin like receptor G1)
- NDE1 (nudE neurodevelopment protein 1)
- SEMA3G (semaphorin 3G)
- DGKG (diacylglycerol kinase gamma)
- CNTN1 (contactin 1)
- RNF121 (ring finger protein 121)
- MAK (male germ cell associated kinase)
- RWDD3 (RWD domain containing 3)
- ZHX2 (zinc fingers and homeoboxes 2)
- PRAF2 (PRA1 domain family member 2)
- CBX7 (chromobox 7)
- STAG3 (STAG3 cohesin complex component)
- TNFRSF10D (TNF receptor superfamily member 10d)
- MTG1 (mitochondrial ribosome associated GTPase 1)
- IGLV1-44 (immunoglobulin lambda variable 1-44)
- TEDC2 (tubulin epsilon and delta complex 2)
- AREL1 (apoptosis resistant E3 ubiquitin protein ligase 1)
- PHC1 (polyhomeotic homolog 1)
- USP5 (ubiquitin specific peptidase 5)
- RNF126P1 (ring finger protein 126 pseudogene 1)
- YY2 (YY2 transcription factor)
- MTMR12 (myotubularin related protein 12)
- ADA2 (adenosine deaminase 2)
- DDX43 (DEAD-box helicase 43)
- PARG (poly(ADP-ribose) glycohydrolase)
- PGGT1B (protein geranylgeranyltransferase type I subunit beta)
- GPATCH2L (G-patch domain containing 2 like)
- AGPAT4 (1-acylglycerol-3-phosphate O-acyltransferase 4)
- POR (cytochrome p450 oxidoreductase)
- CCNT1 (cyclin T1)
- SLC12A9 (solute carrier family 12 member 9)
- TRAF2 (TNF receptor associated factor 2)
- P2RY1 (purinergic receptor P2Y1)
- DNAJC17 (DnaJ heat shock protein family (Hsp40) member C17)
- POP1 (POP1 ribonuclease P/MRP subunit)
- SPRY1 (sprouty RTK signaling antagonist 1)
- GALE (UDP-galactose-4-epimerase)
- TET3 (tet methylcytosine dioxygenase 3)
- SPON2 (spondin 2)
- ZBTB10 (zinc finger and BTB domain containing 10)
- THBS3 (thrombospondin 3)
- SIPA1 (signal-induced proliferation-associated 1)
- PCDHGB5 (protocadherin gamma subfamily B, 5)
- GABRB2 (gamma-aminobutyric acid type A receptor subunit beta2)
- MTCP1 (mature T cell proliferation 1)
- MCTP2 (multiple C2 and transmembrane domain containing 2)
- POLR1F (RNA polymerase I subunit F)
- ADORA3 (adenosine A3 receptor)
- ODF2 (outer dense fiber of sperm tails 2)
- VPS54 (VPS54 subunit of GARP complex)
- ARMC7 (armadillo repeat containing 7)
- CHRNA5 (cholinergic receptor nicotinic alpha 5 subunit)
- MRTFB (myocardin related transcription factor B)
- CEP295 (centrosomal protein 295)
- TNFSF14 (TNF superfamily member 14)
- AKT1 (AKT serine/threonine kinase 1)
- LNPEP (leucyl and cystinyl aminopeptidase)
- TUFT1 (tuftelin 1)
- ZNF862 (zinc finger protein 862)
- CDK6 (cyclin dependent kinase 6)
- H1-6 (H1.6 linker histone, cluster member)
- RAB3IL1 (RAB3A interacting protein like 1)
- EXD3 (exonuclease 3'-5' domain containing 3)
- CD180 (CD180 molecule)
- DRAP1 (DR1 associated protein 1)
- RHBDF1 (rhomboid 5 homolog 1)
- KCNA3 (potassium voltage-gated channel subfamily A member 3)
- NFE2L3 (NFE2 like bZIP transcription factor 3)
- QSER1 (glutamine and serine rich 1)
- CD48 (CD48 molecule)
- STBD1 (starch binding domain 1)
- CLDN15 (claudin 15)
- S1PR4 (sphingosine-1-phosphate receptor 4)
- DECR2 (2,4-dienoyl-CoA reductase 2)
- ST8SIA4 (ST8 alpha-N-acetyl-neuraminide alpha-2,8-sialyltransferase 4)
- SCML2 (Scm polycomb group protein like 2)
- KCNK5 (potassium two pore domain channel subfamily K member 5)
- NXPE3 (neurexophilin and PC-esterase domain family member 3)
- CDCP1 (CUB domain containing protein 1)
- CD3D (CD3 delta subunit of T-cell receptor complex)
- HOXA5 (homeobox A5)
- ASPSCR1 (ASPSCR1 tether for SLC2A4, UBX domain containing)
- MOCS3 (molybdenum cofactor synthesis 3)
- CRISPLD2 (cysteine rich secretory protein LCCL domain containing 2)
- ARHGAP4 (Rho GTPase activating protein 4)

Set: alfaxalone-3135
